# Dicer1 KO mouse GSE44162 sample 1501

Organism: Mus musculus
Source: Enrichr library Gene Perturbations from GEO
Set type: genes differentially expressed after knockdown, knockout, mutation or overexpression of the named gene
Resource: http://www.ncbi.nlm.nih.gov/geo/

Up-regulated or higher (194):
0610030E20Rik, 1500011B03Rik, 1700110I01Rik, 2900054C01Rik, 3110027N22Rik, 3830612M24, 4930562F07Rik, 5430440L12Rik, 8430436N08Rik, Abcc3, Abcg1, Acod1, Acsbg1, Adam22, Adam33, Adamts3, Adcy7, Adgrg6, Adora2b, Adrb1, Adrb2, AI256396, AIM1, Angptl7, Apobr,
Areg, Arg1, Arhgap6, Arid3a, BC030500, BC062258, Bcl3, Blnk, Bmp5, Brwd3, C030027H14Rik, Ca8, Cadm1, Calcb, Casp2, Cbln1, Cbln1os, Ccdc71l, Ccnf, Ccser1, Cd300lb, Cdh3, Cenpw, Cfap69, Ch25h,
Chd7, Clec1a, Clu, Col24a1, Col4a6, Col7a1, Cped1, D17H6S56E-5, D330040H18Rik, Dpep1, Dpt, Dsp, Dusp2, Dusp9, E2f2, Eml2, Enthd1, Exoc3l4, F2rl1, Fap, Fbn2, Frzb, Fut4, Galnt18, Galnt7,
Gata4, Gbe1, Gbp8, Gca, Gcg, Gdpgp1, Gfpt2, Gk5, Gm266, Gm9958, Gpr149, Grip1, Gxylt2, H2-Q8, Has2, Hhex, Hic2, Hmcn1, Hmgcll1, Hspa12b, Hunk, Ift70a1, Igf1, Igf2bp1, Igf2bp3,
Il11, Il2rg, Inka1, Insl6, Isl1, Isyna1, Jarid2, Kbtbd8, Kctd12, Kif26b, Klf12, Klhl22, Klrg2, Lancl3, Lcor, Lgr6, Lpar6, Lum, Lyn, Map3k1, Mars2, Megf10, Meiob, Mest, Mfap4,
Mmp10, Ms4a4d, Mylk3, Naip2, Naip6, Nol4l, Nptx1, Nr6a1, Nrep, Oas3, Oasl1, Ocln, Oip5os1, Olr1, Otor, Padi2, Pamr1, Peg10, Pex11a, Pfkfb1, Pkdcc, Plau, Plxnd1, Rbp4, Ppargc1b,
Prg4, Prtg, Ptn, Ptprv, Rab3il1, Raet1a, Rasl11b, Rgmb, Rhebl1, Cck, Rnf128, Rspo3, Rxfp1, Sema3e, Serpinb5, Sft2d3, Sgk2, Sipa1l2, Slc15a1, Slc38a4, Slc40a1, Slco4a1, Slfn10, Slfn2, Spint1,
Srl, St8sia1, Tcim, Tenm4, Tfpi, Tgfbr3, Tmem170, Tmppe, Tmprss11e, Tpk1, Tril, Trim71, Wfdc17, Zbed4, Zbtb46, Zfp473, Zfp518a, Zic2, Zic5

Down-regulated or lower (406):
1110046J04Rik 1700091H14Rik 2900046L07Rik 3830403N18Rik 4930447C04Rik 4930550C14Rik 5730409E04Rik 5830408B19Rik 5930427L02Rik A030001D16Rik A330075M08Rik Abcb1a Abi3bp Abtb3 Acan Acot1 Acta2 Actg2 Adam12 Adam19 Adamtsl4 Adgrg2 Adgrl1 Adm2 AF067061
Agt Agtr2 AI844685 AI956758 Ak1 Ak5 Akr1c14 Akr1c18 Aldh1a1 Aldh1a7 Alyreffm10 Ang Ang2 Angptl6 Ankrd29 Anxa8 Aoc3 Aox1 Apcdd1 Arhgdib Armcx2 Arnt2 Arrdc4 Arxes2 Aspa
Asphd2 Asrgl1 Avil AW551984 AW987390 B3galt1 BC061194 Bdh2 Bhlhb9 Bmper C1qtnf3 C1s1 C3 C430002N11Rik C4b Ca6 Ca9 Cacnb3 Calhm5 Cavin2 Cbr2 Ccl8 Ccn5 Ccnb1ip1 Cd109
Cd200 Cdc42ep3 Cdh11 Cdh13 Cdh17 Ces1g Chrdl1 Chst1 Chst7 Clcf1 Cldn10 Col11a1 Col12a1 Cox6a2 Cpt1c Csf2ra Cspg4 Ctla2a Ctla2b Ctsh Cxcl3 Cyp2c55 Cyp2d22 Cyp2j6 Dab2ip
Dclk1 Dhtkd1 Dipk1b Dkk2 Dlk1 Dlx5 Dppa2 Dtna Dynap Ebf1 Ebf4 Efna1 Efnb1 Eid2 Eif4e3 Emx2 Endod1 Eno2 Enpep Nbl1 Eppk1 Esm1 Eva1c Eya4 Fam131a
Fam169a Fam171b Fam20a Fam20c Fam229b Fam241b Fam43a Fas Fat4 Fbln5 Fbxo2 Fhod3 Fibin Fmod Fndc4 Fst Fxyd1 G6pc3 Gadd45b Galnt13 Gm17690 Gm38403 Gm7967 Gna14 Gnao1
Gng11 Gpm6b Gpr176 Gpr85 Gprasp2 Gprin3 Grb14 Greb1 Grk5 Gsta4 Gstk1 Gstm7 Gvin1 Gvin5 Hdac9 Higd1c Hoxc8 Hsd11b1 Ica1l Ifi211 Ifi27l2b Igfbp3 Igfbp6 Igsf10 Il33
Il6 Inmt Irag1 Irx3 Isg20 Islr Ism1 Itga8 Itgbl1 Itih2 Itm2a Itpkb Junos Kcnf1 Kcnt2 Kctd15 Rbp2 Khk Kifc3 Klf15 Krt18 L3hypdh Lama4 Lamb3 Layn
Lcn2 Lgi2 Lhpp Lhx8 Lingo3 Lipo1 Lmcd1 Lmo1 Lmod1 Loxl3 Lratd2 Lrch1 Lrch2 Lrrn3 Lrsam1 Ltbp2 Ltbp4 Lurap1l Fez1 Macrod1 Mageh1 Map1a Map2 Map3k8 Mapk1ip1
Masp1 Mcam Mcub Mef2c Mfap5 Mfrp Mgp Mgst2 Mical2 Mmp17 Mogat2 Mpc1 Mras Mtmr11 Mustn1 Myl9 Myo1d Myzap Ndn Ngef Nid2 Nipal1 Nipsnap1 Nmnat3 Npdc1
Npr2 Npr3 Nrg1 Nsg1 Ntn4 Nudt7 Nyap1 Olfm1 Omd Osbpl6 Otud7a P2ry14 P3h4 P4ha3 Pappa2 Pbld2 Pbxip1 Pcdh20 Pcdh9 Pcsk6 Pde5a Pde8b Pdgfa Pdgfra Pdgfrl
Pdk2 Pdk4 Pdlim4 Perp Pak1 Plaat3 Plcd1 Plcg2 Plxdc2 Pnck Porcn Ppbp Prelp Prickle2 Prkaa2 Prl2c3 Psca Ptger3 Ptpn22 Ptprm Pxylp1 Rab39b Rab3b Rab6b Ramp2
Ramp3 Rap1gap2 Rbp1 Rcn3 Reck Rflnb Rgs10 Rhoj Rnase10 Rnase4 Rnd1 Rnf130 Rtl8a Rtl8c Runx3 S100a16 Saa3 Sardh Sbsn Sec16b Sema3a Sema3d Septin5 Serpina3n Serpinb6b
Serpinb8 Serpine2 Sfrp2 Sgcb Sh3gl3 Shfl Shisa4 Siglecg Sirpa Slc18b1 Slc1a6 Slc25a23 Slc29a1 Slc2a12 Slc2a6 Slc43a3 Slc4a10 Slc66a3 Slc7a2 Slc9b2 Slit2 Slit3 Slpi Smarca2 Smarcd3
Smoc2 Smpdl3a Sorbs3 Sphk1 Spns2 Spock2 Srpx2 Sspn Stbd1 Stmn2 Sulf1 Sybu Syce2 Syt11 Tagln Tcea3 Tgm2 Thsd4 Timp3 Tlcd2 Tmc4 Tmeff2 Tmem117 Tmem150a Tmem171
Tmem45a Tmem74 Tmem8b Tmem98 Tmsb15l Tmt1a Tmt1a2 Tnfrsf11b Tnnc1 Tram1l1 Trim66 Tshz3 Tspan11 Tspan17 Tspan6 Tspan7 Ttc9 Tvp23a Uchl1 Usp2 Vgll3 Vit Vldlr Vnn1 Vps37d
Xist Zfp105 Zfp2 Zfp469 Zfp503 Zfp764

Study: GSE44162
